Organism: Homo sapiens
Source: Harmonizome dataset NIBR DRUG-seq U2OS MoA Box Gene Expression Profiles (part 2 of 2)
Set type: drug perturbation
Association: gene-drug perturbation associations by differential expression of gene following drug perturbation
Measurement: gene expression by RNA-seq

Decreased expression, continued:
TCEAL6, TM9SF4, INPP4A, LRRFIP2, EPHX1, FRMD5, SYT17, GPR39, OGFOD1, C6orf89, MYRF, COQ10A, PUM1, NANOS3, CHST10, ATAD3B, INPP1, CCDC93, CUL4A, TRIM47, KIF2A, CCDC9B, LCMT1, POM121C, SGSM2,
SCX, EIF2S2, POLR3C, SDHA, ZNF703, MRPL18, BCL7B, VRK3, OGA, FBXL15, SNIP1, ST3GAL5, USP35, EGFLAM, MRPL53, LRRC8A, HNRNPDL, GMEB1, SEPTIN8, ORC4, ZNF248, ACVR1B, SAYSD1, CUL3, C1orf52,
MAML1, LARP4B, RAB9A, UBE2T, TNNT2, FYRD1, EXD3, CHCHD4, HUNK, TNS3, FRMD8, OXA1L, BCL11B, NOL9, POFUT4, GTF2B, LARGE2, ZBTB7A, IDH2, HERC1, DIRAS1, ENKD1, FAM110A, ACD, YTHDC1,
TENM3, ACTR1A, AKIRIN1, RIC8A, ZNF275, FYN, C1orf159, ABCB9, TIMM29, DNAJB12, IPPK, DGCR8, GPR75-ASB3, ZCCHC24, SLC12A9, DNAL4, FBXW7, SYNRG, TIMM22, EPHB2, MIMS1, ATF6, LZTR1, CROCC, PDCD7,
STXBP2, CCDC24, KRT8, PRKCD, ARHGEF18, MTUS1, SAMD4A, TGFB1I1, AQP11, NFX1, TAOK1, UBA1, EXOSC8, CDA, AMBRA1, MTHFSD, APOBEC3B, SQSTM1, CDK18, AP2S1, LETM1, DGKQ, KLHL9, ITPKA, MAPKAPK5,
EFTUD2, PRDM11, EIF3I, MAFA, CREBZF, TOR2A, HSD17B10, TRRAP, NUDT4, ARIH1, NAA60, SERP1, NUP155, SRP19, TNFAIP8L2-SCNM1, MCM6, FAM47E-STBD1, MLXIPL, CNOT9, MYO18A, NAGK, LOXL4, SIVA1, C16orf95, MVD,
PPP1R26, MC1R, GMNN, KLHDC8B, MAP2K7, USP22, TOM1, FAM111A, BLM, ZNF574, KCNG1, TSPYL5, MED26, MEAK7, TRAPPC4, PML, EP300, PATL1, RAD54L2, RNF2, POLDIP2, FGD1, INCENP, SIRAL1, DUSP16,
DNAJC14, CAMK1, WDR4, UBASH3B, TRAF3IP2, MINDY2, MPV17L2, MRPL46, ENDOV, SPC25, PTPN1, NKX3-1, KMT2A, TMEM131L, TPRG1L, RBM23, PSMG4, CMTM8, ACCS, DNM2, VPS37D, RBM12, PDK2, SLC2A10, SUPT6H,
INO80E, NFKBIB, LY6K, BATF3, ACSF3, GLS2, LAMA5, SS18L2, PLXNB1, ARFGEF2, SLC41A1, ATG16L1, LZTS1, CARD19, MICOS13, PRR12, ADPGK, ARHGEF28, NOTCH3, VLDLR, SREBF1, GJB3, ZNF283, RBFA, GTPBP3,
ZNF202, WNT5B, ABL2, PKP4, EED, DCP2, HECTD3, IQCC, ATL2, CEP89, MCU, ALKBH2, ENTPD4, UBE2L5, CCM2, SP6, TAF3, RNF217, GEMIN7, SRRD, CBR1, MOB3C, TMEM161A, TRIR, RDH14,
DHRS13, DHX38, NAA30, TIMM23, TOP1MT, AGGF1, RIMS3, MAGEH1, ZNF850, AEBP2, COQ8B, CDK1, RNF144A, EIF4H, SLC25A35, MTMR3, MMACHC, ZNF394, IQSEC1, ROGDI, THRB, ZNF697, GXYLT2, NDUFA8, UACA,
ZNF480, USP13, ZNF426, PAQR8, CGB8, HNRNPU, CDC42SE1, DISP2, KAT14, MED4, DRC11, BCL2L13, FAM168A, IKBKG, ARID4B, RGCC, MTMR14, ZFYVE26, NINJ1, PPP2R5E, ZCCHC10, ING3, TNIK, TMEM187, SLC38A7,
SERTAD3, GPAT4, ORC6, KCNH2, USP47, BRAT1, IVD, SIRT3, RPL10L, FIGN, TOP2A, TARBP2, RNASE12, TBC1D20, DDR1, PRPF19, LHFPL2, TRIO, TBC1D2, CDK5RAP3, GPATCH3, NANP, ZNF691, RAD17, ZNF260,
NOL3, SLCO4A1, ZBTB45, ADCK1, ELL, GUF1, BPTF, CRADD, TSC22D4, DLST, REXO4, ZFHX4, CHERP, ZFP90, RPUSD2, LSM8, PPP4C, INHBA, CDC42EP2, OCEL1, METTL6, RHOG, MTREX, MMS19, FAM222B,
HERC4, CDK5RAP1, KIF5B, RAB3GAP2, MRFAP1L1, ZNF211, WWP2, ARRB2, INTS11, RAB34, PDE12, SPNS1, TRAPPC9, MTA3, MYD88, RIOK1, PELI3, ALKBH3, MLPH, CDC25B, PIGM, THOP1, CPSF4, TMEM268, DDX20,
PDP2, TCEAL8, A1BG, CASP9, MCM5, PUM3, TTC5, RNF126, RPS6KA3, GOLPH3L, RNF24, CREB3L4, WDHD1, RHOF, CSE1L, NR2C2, LYPD1, CENPVL3, SPG7, CEP250, ANKS1A, BBS7, GAREM2, MTERF4, PRICKLE1,
UBE2L3, PPOX, FOLR2, SETD6, APLP1, CPSF6, KDM1A, SOCS4, PFKM, DNTTIP2, FNDC3B, RNF20, RTKN, POLR1D, SCAMP2, ZNF622, DBF4, GFM2, POLD1, TBCCD1, TNKS2, CHSY1, KAT6A, NUP153, SNX11,
SLC25A12, SLC66A2, DDX6, COX15, CHMP1A, BAG5, RBFOX2, PHF20L1, PAOX, ZNF528, PRKX, NSMCE4A, TAB1, XTBD1, PPP2R5B, HR, SNAPC4, ZHX2, PRICKLE2, CENPB, MAGEA3, NFATC1, FSD1, DPP3, VPS4B,
PSMC5, SRSF1, MAP2K5, AKAP8L, ALOX5, CUEDC1, CDS2, EPOR, GTF2H4, QPRT, CD70, GOLGA1, CTU1, FAHD2B, CASP7, ISCA2, CNTROB, ZKSCAN1, DYRK3, MAP3K14, YPEL1, ZNF22, METTL27, CNBD2, PDF,
RIPOR2, EGLN2, PI4KB, S1PR3, PBDC1, ZNF830, DCAF10, TTLL3, CYP2R1, TMEM243, TKFC, ELOVL6, NMT1, DENND4C, AKIP1, ARCN1, COA4, STRA6, KIF26A, CNOT8, ANKRD50, SLC10A3, TMEM121, CTTNBP2NL, EHD2,
GATB, IRX3, CORO1B, SLC25A32, GPSM2, COX14, ZWINT, SP8, TMEM192, RBM15, CES2, TMEM80, RAB29, MANEAL, LSM6, PTPN23, GPC4, TMPRSS5, UTP20, PSMC3, SSH1, UTP3, SPOP, HEXD, POLR3H,
IL11, CDR2, DYSF, RABEP2, FCSK, DCAF16, PNMA6A, ARFIP1, CCDC126, FADS2, SPHK1, TRIM39, PITX2, TLR4, AFDN, FBL, SIX4, PER3, EMC8, ZNF641, ERCC6, RNASEH1, C1QTNF12, NR6A1, MTPAP,
PSMD8, ERRFI1, MRPS14, CASP6, MCAT, WDR83, NAP1L4, SOX4, RAB35, TGFBI, PYDC1, SYNGR1, FDXACB1, SCRN2, HDAC11, HMBS, MEN1, DERPC, MED29, PLAC8, MRGBP, LRRC1, SWSAP1, ANAPC11, TMEM41B,
TRIP11, ASB8, DBT, THUMPD1, ANKRD13B, GALT, TPCN2, DPH7, ABHD8, NT5C, GEMIN8, SYMPK, DHX35, SSB, ANO2, COMMD7, TRA2A, PIK3R4, CLIP2, CASTOR1, RFX2, RORA, METTL5, ECI1, PHF14,
PIAS3, CNPY4, CNOT12, EPHA2, RBM7, ASTN2, TRAF4, DERA, ZDHHC7, ATXN1, POLK, MTCL1, ILKAP, U2SURP, DDX49, RNF114, FUT1, OSER1, BET1, LMO4, TRIM21, STARD13, CLDN15, STN1, INTS7,
LATS2, SENP3, WDR24, ARHGAP10, COMTD1, LARP4, BCAS2, SLC19A1, TUBGCP2, FEM1C, DHDDS, GSKIP, DSE, RAB3IL1, PDLIM4, BMP7, CRIP2, VPS36, ATP2B4, MICU1, CLTC, RFX1, UBR2, SRRT, TLN1,
CDK2, PTAR1, RFWD3, OGDHL, SLC12A6, TTYH2, MIEN1, GAR1, CCHCR1, SIAH1, RASA4B, TUFM, VAPA, SENP1, YARS2, RBM28, NUP85, NDUFAF7, ETV5, NKTR, SCAF4, GP6, NXN, CENPT, FKBP15,
SRGAP2, NUP160, UNC50, FZD2, SLC9A1, HOXA7, PPP1R35, P4HTM, BAIAP2L1, NPIPA2, RCAN3, ARHGEF2, PRRC2C, TRABD, BRD9, XPO1, METAP2, SLC25A38, ZIM3, SLC39A13, DIS3L, SNAI1, POLR1B, TBC1D14, SP100,
ASAP3, PET117, HEG1, SIN3A, GTPBP1, PACRGL, MED7, IREB2, RPAP1, ATP9B, STK24, ST6GALNAC5, NPLOC4, CEP192, CENPE, LRRN2, NOL10, GGA1, RMND5B, GPC1, ZC3HC1, SMYD5, CYP27B1, TESK1, ADIPOR2,
KIAA1671, RAB6B, AAGAB, PICK1, PLIN2, SAFB2, MEIS1, CCDC142, PEX14, DHRS1, DCTN2, PPP1R18, ZMYND8, NOSIP, HELZ, ATF3, HSD17B8, LRCH4, ZNF226, LMO1, C11orf71, PRKCH, RIOX2, NPHP4, JADE2,
RAP1GAP2, EIF2B2, ZNHIT2, DHRS7, GNE, SMCHD1, LMTK1, KHDC1, FLAD1, SAP30BP, SESN1, COMMD9, ZC3H18, YIPF1, SH2B2, NMRK1, FBXO31, PIP5KL1, RNF213, EGFL8, EPHB3, TIMM10, TBPL1, ECSIT, AGO3,
PKMYT1, TMEM8B, PLCD1, OTUB2, CRBN, RARRES2, FOXJ2, PRR5-ARHGAP8, CACNB3, TRIM24, ADAMTS6, DRC4, GPRASP2, LHPP, PLCE1, UBE2H, RIN1, SCCPDH, AURKAIP1, PARD3, IMPDH1, NOLC1, ARL17B, POLR1E, RNF138,
C8orf76, ZNF514, PGPEP1, FAHD1, UCP2, GPRIN1, CNBP, FST, AKAP13, DCHS2, AGAP6, PEAK1, POLRMT, ZNF155, KDM4A, LYPLA2, TRIM25, KCNN4, RRP9, TMX4, RCOR1, MVP, CSDC2, EDEM2, CDK5R1,
ESPL1, SECISBP2, LRFN4, ZNF768, NOP9, SLC2A3, MED12, EPM2AIP1, EIF4EBP1, VGLL2, ZNF516, HMX2, PNISR, CEP85, HERPUD2, DTX1, TTF2, PSMD9, TEX264, TERF2IP, ARRDC2, ZNF268, TMEM160, EIF5B, MRPL50,
WTIP, LNP1, INVS, DHX36, PLEKHO2, ANO8, PMF1-BGLAP, BCS1L, ARPC5L, RHBDF2, STK17A, OTUD5, SPTY2D1, TTC17, SLC20A1, ZKSCAN2, ABHD17B, ORC5, PEX11B, KAT5, GPM6A, ZNF662, LENG1, CDV3, LBX2,
SPINDOC, NKX2-5, SFPQ, MED31, CCDC28A, CDKN1B, AHNAK2, NGLY1, MTX2, TLCD5, HBP1, PSEN2, SAT2, CCL3L1, STK16, NUMBL, RBM42, NASP, MFHAS1, SLC45A3, AXIN2, TXNRD1, SC5D, RPF1, AAAS,
PRR13, CPA4, LRRC75B, SPATS2, ANKHD1-EIF4EBP3, CENPO, CDCA7L, INO80B, LAS1L, ZBTB24, ADAT2, FOXA2, MECP2, B4GALT1, NUMA1, HSDL2, TNRC6B, FAM234A, HOXC13, ING1, KLC4, CXCL14, POGK, ZNF121, ZSWIM4,
IVNS1ABP, TOR4A, IPO13, LRSAM1, KLC1, DDRGK1, WHAMM, MPHOSPH8, SCAF11, ADORA1, VDAC2, PARS2, NONO, PNN, ANKS3, RAB8A, ZMPSTE24, GUCY1A2, METTL4, SUFU, CLASP1, HIC2, EHD4, NCOA7, TBC1D24,
F8A1, DUSP18, YAE1, RAB39B, NUDT16L1, SNAPC5, PSMD12, QSER1, MCM4, CIC, TUB, EML3, PAX5, MTMR10, SOX17, BEX4, PTPRA, FGF13, ACOD1, PCGF1, ATPAF2, XRRA1, MIER1, ZGLP1, GTF2F1,
CLPB, SHROOM1, CDK12, SEPTIN5, NUDT19, BRD1, CXorf38, TNFSF9, ATP6V0D1, EDC4, DNMT3B, DEMA1, SPEG, ZFYVE27, MSL1, CAPN10, ZNF511, CCAR1, ERAL1, TBC1D9, UNC13B, ZNF783, URGCP, RAB26, SIPA1L1,
GPC2, REPS1, ZNF324, IFRD1, ZNHIT3, OSGIN1, LIN54, AP4M1, DLGAP5, RTCA, INTS1, ANO10, CHST3, MAP3K7, TWIST2, ATP6V1A, LOC102724023, RIC1, SLF2, NR4A1, MLH3, BLOC1S5, HTD2, STK17B, ASH1L,
SARS2, GCNT1, HINT3, ARMC5, SMAD3, ASIC1, SLC7A11, CELSR3, NCKIPSD, GSE1, PNKD, MITD1, ANAPC2, WDR91, TFEB, E2F7, SCAF1, SFR1, SYNGR3, SMOX, ACSL1, SLC9A8, ABCF2, TTI2, NGEF,
CBLL1, ZNF507, GDAP2, RBL1, SRC, ANKRD1, BCL2L11, ATM, SIK3, FAM107A, ANAPC1, PRRT3, FANCC, KIF24, AARD, SUSD6, SUPT5H, TMEM39A, ISY1-RAB43, RAB43, OBSCN, AGAP5, ADCY6, DCUN1D4, COQ8A,
RRAGC, PPIL3, MUC1, DHX32, GMEB2, DCTN5, UBQLN1, MTMR12, STAB1, SLC25A46, RPRD2, TAF4, PWWP2B, FKRP, PCNA, PCM1, TRPT1, HIP1, NECAP2, ZNF134, ELMOD3, KHDRBS3, KIAA0513, CCDC6, ZNF766,
PAQR4, HEATR6, TIGD1, TXNDC11, ARL4A, CPT2, ARID3B, STARD5, VPS52, PSMB6, PLPP1, ERN1, OTULINL, PHLDB1, TIMM13, SEC24B, ZIK1, PPP2R2D, KIF5C, ERCC3, ZNF587, NCBP3, IMP4, SRSF6, FLT3LG,
CHMP4B, GCLC, CACNA1H, PIMREG, ASAP1, PPAN-P2RY11, VPS13D, GTF3C1, CEP95, SYT12, SLC22A23, TTC8, ZNF250, YY1AP1, ZNF395, KLF11, SYTL1, RASGEF1A, HMG20A, MLYCD, ARHGEF26, ZNF189, EHBP1L1, IFNAR2, NIPSNAP3A,
MED21, TSPAN31, FAM171A2, EFNA3, PALM3, ZC3H7A, SOCS6, SKA3, IRF9, TMEM214, NICN1, GOLT1B, PRC1, TMPRSS3, PYCR2, ALDH1L1, ZNF738, CNNM2, DVL3, CLTCL1, EDRF1, CCDC85C, STOML1, PWWP2A, IFT54,
RSRP1, FAM187A, MRPL45, PFKFB4, FEM1B, SPAG4, RFXANK, RABAC1, CEMIP2, SMIM1, KIF4A, E2F2, SH2B1, MAP3K9, MAGEA2B, MAPK6, CASP4, SLC39A7, SLAMF7, KLHL4, TRA2B, LRRC57, CPT1B, ARMC6, TNFRSF14,
ZMAT5, BICRA, GSTM4, CDIPT, CAPN5, SGK1, SEMA4B, INKA1, COMMD2, NT5M, NISCH, EIPR1, CHST12, PAK4, TFAM, ANKRD27, MON1B, NOP2, PRRC2A, RGMB, PITPNM1, BBS4, ZNF572, TBC1D17, ZNF821,
NAGS, NBPF26, SLC43A3, TSPAN14, GIGYF2, NFKBID, C1D, FASTKD5, UBE2S, SULT1A4, BABAM1, TNFRSF10B, GPBP1L1, DNAJB11, UAP1, RPS3, KANTR, DTNB, PLXNA1, EPS15L1, HDLBP, PAIP2B, UBN1, KCTD6, MEF2A,
PARP12, KIAA1217, MTX3, EDF1, DNLZ, ZNF589, SDF4, CDC42BPB, COPS2, ZNF347, SPECC1, LZTS2, KRT81, TAF6L, NFYA, SEMA4D, KPNA2, MMP14, ZER1, NLE1, ABHD5, SLC66A1, UBXN2A, KRABD3, NUP98,
PLPP2, IFT122, UBE2D3, ZNF146, PPM1A, SLC26A11, PTRHD1, RUNDC1, TELO2, PARD6A, PLA2G4C, LANCL1, ILF2, GRB2, RASA3, KANSL2, ZBTB43, RHOBTB1, ACYP2, SEC14L1, ACKR3, PPT2, ZFAND2B, WDR35, FBXO16,
RBM25, FASTKD2, LIF, TNK2, GIT1, RAB2B, MIDN, BEAN1, MUC4, HSF2, STON2, PAK1IP1, FICD, SERINC1, EEF2KMT, C3orf38, SPATC1L, TESK2, CYFIP2, APBB1, FZD4, METTL17, SH3BP1, PODXL, TBC1D10B,
TOB2, MOB4, ZNF518B, FBXO33, PDHX, UVRAG, EEF1E1, GYS1, BUD13, ANKRD39, KLHL22, ZXDB, SNAPC3, POLE, LINS1, RFC4, TTC38, OPLAH, WAC, SOS1, VARS2, SLC22A5, LMBR1, SRSF8, LCK,
MAPKAPK2, NFKB2, DAAM2, NUDT18, LRCH3, FAM216A, U2AF2, ENO2, DYRK1A, PALM, GIT2, ZNF608, TK2, PWP1, NCKAP5L, METTL14, ABHD17C, SH3BP4, ZNF503, NRIP1, PPWD1, NUSAP1, SCML1, LYPD6, TXNRD2,
ESS2, DTX3L, DR1, ZNF839, DBNL, ASXL2, GTF2H2, PITRM1, SUPT20H, PHLPP1, CKB, CACTIN, PCDH17, UBP1, ZNF789, FAM43B, CDC25C, PPM1D, RAB30, STK10, RIC3, CRTC2, KIFAP3, UBE2N, ASPHD1,
WRAP73, FUT8, TBKBP1, BMERB1, PPCS, HSPA5, PLD2, TMEM167B, SMYD4, RAB36, SWI5, BCKDK, ENDOG, SCAP, SPIRE2, PI4KA, MRPS25, NUDT9, F11R, CERS4, CBX5, MAPK8IP3, STX6, MRPL40, PRICKLE3,
TMEM140, HOXC9, MPPE1, TTPAL, SRR, MRPL23, MRPS7, SCAF8, ATP6V1F, ELF2, GRAMD1A, LRP12, SMIM15, PEX11A, IKBKE, HELLS, TNRC18, TCEANC2, WDR48, SPTB, ERI3, CHRD, CCL26, TTC1, HDHD2,
CSAG2, NUDCD3, DSCC1, JADE3, METTL22, CNOT6, AKAP17A, POLR2H, FARP2, TPR, TMED8, PPP1R37, TRAF6, RNF170, SHQ1, ADAMTSL1, DUSP7, MKS1, TLX2, ZNF549, GID4, CPLANE1, WDR59, TOPBP1, C19orf44,
GSN, EXOSC2, THUMPD3, ISG15, LMBR1L, PPP2R3B, NEU3, SHMT2, ISOC1, LTB4R2, MNAT1, HOXD11, OGDH, PLEKHG4, LRFN1, PRKAA1, DPEP3, MIB1, ARID5B, NUDT6, RTKN2, PRXL2C, TPM1, CMBL, TDP2,
ZNF84, ARSA, LRRC8E, S100PBP, BUB1, KIAA0040, AMOTL2, ELAVL1, HELZ2, LRRC20, MLLT11, TNFRSF6B, PLEKHO1, ERBB2, FRYL, TYW2, ZNHIT1, CHD8, ZNF318, CLDN12, RHBDF1, MND1, FGFR2, MED11, MAPRE3,
SAP30L, NSD1, CNKSR1, ZFP36L1, CAND1, SUPT16H, NUMB, PDXDC1, GTF2E1, TMEM38A, S100A3, NOP56, UTP6, FAF1, DEF8, ADAMTSL5, BICD1, CRNKL1, PSPC1, CCDC8, RAB40B, NOTCH1, SCO1, ORAI3, SPRYD3,
ZNF444, CLASRP, GRPEL1, RANBP2, VPS37A, PLEKHG4B, CHST1, COX19, SACK1H, FGF21, ABRAXAS2, SMNDC1, AFF4, GTF2A1, MYT1, MYO9A, LYN, SLX1B, RNF5, NINL, FAM219A, PSMC3IP, ADCY7, TMEM94, PGM3,
MIS12, ID2, PARP14, MRTFB, MYO9B, NFE2, FBXL2, IRX4, YAF2, ETAA1, MFNG, FAXC, ELAC1, CHRFAM7A, LCMT2, FAM241B, ZNF24, UTP25, DALRD3, PAM16, OGG1, ZFP62, KRABD4, FOXK1, FXR1,
CD99L2, ZNF317, EPC2, ARHGEF25, VPS13A, BCAR3, TRIB1, BLACAT1, APOBEC3A_B, ZDHHC18, TSC22D2, ID4, UBLCP1, ZNF513, SLC2A1, C2CD2, TNFRSF21, NVL, HOXB13, RIPOR1, SULT1A3, UCK1, ZNF354B, VXN, ZNF445,
ATP13A1, PIAS4, YIPF4, P3H4, LEPROTL1, RBP4, JMJD7-PLA2G4B, NFATC3, ZBTB40, PUDP, FAN1, ZNF577, SOCS5, ZNF160, LRPAP1, PPM1B, ILF3, REPIN1, H6PD, WDR89, SIGIRR, PDLIM3, PIGF, SACK1D, UPF1,
DDIAS, BBS2, TBC1D22B, IFNLR1, AKR7A2, ADORA2A, RCCD1, GNL3L, PIP4K2C, ZNF143, RPEL1, KMT5C, CCDC25, AP1M2, RAVER1, ZNF561, KIF17, ZNF75A, PROC, MARK2, TM9SF1, CX3CL1, USP1, ZNF345, SEL1L,
ZNF613, PLIN3, PRR5L, RNF146, SSC4D, ZBTB25, COL27A1, YOD1, PUSL1, BCL7A, CCDC77, ZBTB8A, ANAPC5, SNAP29, RPL39L, ETV2, TOP3B, MMUT, CEP55, CHAF1A, TCERG1, SNX33, RNF19B, RRP12, ADAM11,
FIP1L1, GGCX, MRI1, INHBE, TOR1B, RBL2, PPP6R1, SAMM50, TMEM185B, SOAT2, USP36, CCDC136, HOXA9, VDR, ASGR1, SLPI, ACOT2, ZHX1-C8orf76, ZNF28, DIPK1A, ELOVL1, TGM1, SLC35A4, BORCS6, DAB2IP,
ZNF688, PARP9, MAGED2, RSPH9, UBE3A, TWF2, SMAD4, ARID3A, SPICE1, ERCC6L, FARS2, TECPR1, SRP54, NFYC, MYOM2, NSD3, METTL8, MICA, SGK3, UBA3, SLC33A2, SEC24D, GTF3C2, TRIM6-TRIM34, SLC16A3,
RMND5A, RAB28, ZNF232, SGTA, ADORA2B, SLC2A8, ZNF397, IMPDH2, STRBP, SND1, ZNF2, ALDH3B1, IER5L, BOLA2B, VPS50, TRIM32, HAUS4, BDNF, KIF20B, PURA, SNAPIN, NAA15, PPARD, NCALD, MTMR4,
EXOC6B, MAGI3, UBE2K, DBN1, RBM12B, EVI5, FZD9, MYO6, HNRNPA0, GMPPA, CDK5, AP2A2, FBXL19, GINS4, NIPBL, KSR1, F8A2, CCDC120, MED14, IKZF5, JAM2, PRRC2B, RGS10, ADGRL2, RAB14,
MOGAT1, PTPN18, TIMM50, EMC4, PPFIBP2, AUP1, CNOT1, CHST11, KMT2D, MED28, FNIP1, SETMAR, MAK16, LRP8, SMPDL3B, SMC5, KCNH3, GTF3C3, FOXO3, EIF2B4, RAD9A, ZBTB22, SRBD1, AAMDC, SNRPG,
LRRC59, CTSD, BUB1B, ZDHHC11, ZNF780A, CNOT11, EIF1B, STON1, ZNF700, FECH, SGMS1, ZSCAN22, RNF149, PIP4K2B, INPP5E, PDCD4, PCYT1A, CD58, CD1D, ZSCAN21, INTS12, MYBL1, CHEK2, NIPSNAP1, RIOK2,
ECH1, ABHD15, KLF2, ADPRHL1, CHCHD6, MYO7A, SYTL3, MUSK, GADD45GIP1, ARHGAP45, CCSAP, ZNF524, SKI, SRSF2, SLC25A19, KCNK6, NEFL, PCDHB5, INSIG2, R3HCC1L, SETD1B, MYL6, SPG11, TRIP12, USPL1,
ARMCX2, ITPRIPL2, LDLR, PHLDB3, KIAA1958, BAZ2A, FOXO6, STUB1, ZSWIM1, MON2, TIGD6, CATSPERH, GSPT2, UBXN4, SPDL1, G3BP2, ZCWPW1, LSM7, SMOC1, PCBD2, INPP5D, CABP7, SLC39A10, TRIM33, OSBPL6,
CCDC50, TBC1D12, RDH11, OXSM, CLCN6, MMP19, TRIOBP, SMARCAD1, EPC1, IFT27, EMSY, ERVK3-1, DPY19L3, C1QTNF6, KLHL12, ACAP2, KCTD20, KLF13, PDGFB, SEC16A, ETFDH, RTEL1, C1orf174, CRYAB, TXNRD3,
SLC16A2, ETS2, MASTL, TMEM68, VSIG10, R3HCC1, ZSCAN5A, SMARCA4, TRIT1, CENPX, ZBTB3, NCBP1, NOA1, GPX7, SYTL4, BRF1, ULK4, CCSER2, ASF1A, KLHDC2, GTPBP4, TASOR2, RASAL2, FAM156B, NTPCR,
BLOC1S3, ZNF487, ZSWIM6, LRFN3, CC2D1A, POLG2, DENND11, CHMP4C, ZNF599, ZNF436, AKAP11, ILRUN, STAT6, CRAMP1, KIAA0586, GANC, ZC4H2, NUDT8, ALDH4A1, PCGF3, MPG, TRABD2B, ZNF692, KLHL29, PPM1N,
BARD1, PEX5, STRN, CIB1, CCDC188, RIMS2, PAFAH1B2, KCNK5, DCUN1D3, DCUN1D1, DCAF7, LIME1, SMAP2, DBNDD1, NOTCH2NLB, ARHGEF40, C1RL, ZFP91, ACBD5, ACVR2B, MOGAT2, ZRANB2, STARD4, SCYL3, CDC5L,
RNF111, TEFM, ZNF619, MRPS16, NKRF, ARMC1, PPIG, EBI3, HAPLN3, KLF12, CHFR, OSGIN2, SPIDR, USP25, WDR90, AZIN1, SLC30A7, TMEM74B, RHOC, LCLAT1, ZNF586, L1CAM, EIF4ENIF1, TMEM200C, SERPINF1,
NECTIN1, P2RX4, ADGRE5, B3GNT3, MINDY1, MINDY4, DCHS1, KRT16, TWNK, LRIG3, ACTR8, KANSL1, FCHSD1, RAB24, PTCH1, PCYT2, SLC6A6, FZR1, INO80, ECHDC3, NOX4, CARD9, B4GAT1, COL5A1, XKR6,
CCDC9, ERCC4, STAM, PROSER1, STARD10, BRIP1, MAFK, CCDC186, RSRC2, XRCC3, TRAM2, SLFN12, MOGAT3, CYB5R5, HSD17B14, PKN1, HOXB5, LGALS1, SPHK2, RNF167, DKC1, SMCR8, KATNAL1, SMIM10L1, ZNF547,
ANKRD2, SCMH1, NAA10, NCOA3, ACHE, FKBP5, LIMCH1, UCN, CENPI, CENPW, FBXO7, TMCC2, SH3TC1, DNMT1, NINJ2, PSTK, MRPL3, GOLGA7, NDRG1, KIAA0319L, CBY1, GTF2H1, NABP2, HTRA2, MINPP1,
CDC123, ZNF354C, SAMD10, NREP, KREMEN1, C2orf69, PIN4, CSTB, MAD1L1, MAP4K2, PINX1, P4HA1, CENPP, ZNF875, HSDL1, PTBP3, IKBKB, KRT34, NUP93, SSH3, METTL2B, DDX39A, ADM2, LRRC58, ACAD9,
PIGV, CEP128, BTG1, EFL1, RALY, ANXA7, TPD52L2, SEPHS2, TSTD1, TESC, USP42, MADD, AGAP4, LEMD2, CNNM4, ZNF519, MEAF6, MSTO1, CDC42BPG, RASSF4, TRIM48, WDR70

Set: BD-96-HO33_10uM
Dose=10uM, 3-(4-Chloro-benzenesulfonyl)-1-(3,4-dimethyl-phenyl)-imidazolidine-2,4-dione, Known Chymase inhibitor targeting CMA1 (Novartis, 10407325)
Link: https://pubchem.ncbi.nlm.nih.gov/compound/10407325
